Organism: Homo sapiens
Source: Enrichr library Old CMAP
Set type: genes differentially expressed after treatment with a drug or compound
Resource: http://www.broadinstitute.org/cmap/

Up-regulated or higher (100):
A4GNT, ABAT, ABCC9, ACSBG1, ADRA1A, AGBL3, ALDH1A2, ALDH3B1, AMH, ANKRD2, AP2A2, BEND5, CACFD1, CALB2, CASP8, CD200, CHRNA9, CHRNB1, CLIC2, CLTA, CRY2, DGKA, DIAPH2, DIO2, DLX2,
DSC1, DYM, ENTPD4, EPM2A, ESR1, FGF20, FRMD4B, FUT2, GJA4, GJC2, GJD2, GK3, GNRH1, GPNMB, GRIN1, GSTT4, H4C4, HEG1, HOXC11, IBSP, ICAM4, IGKC, IL1RN, ITPR2, KIF1C,
LEFTY2, LENEP, LILRA2, MILR1, MINDY1, MINK1, MLANA, MMP14, MUC13, NCAM1, NOP14-AS1, NTN1, OGA, OR7E24, PAPOLG, PCDHGA3, PCNX2, PHLDB1, PI4K2A, PLA2G6, PLN, PPIL2, PPP1R37, PRKCA, PSD4,
RAB11B, RFXAP, RNGTT, RPL35A, RPS3A, RXRB, SLC10A2, SLC12A4, SMO, SPRR2C, SULT2B1, SYCE1L, TCL6, TENM1, THRB, TNFSF4, TTC39A, TUBA4B, UBE2B, VHL, WNK1, XYLB, YIPF2, ZNF362, ZNF76

Down-regulated or lower (100):
- RHOBTB2 (Rho related BTB domain containing 2)
- CCS (copper chaperone for superoxide dismutase)
- FAM186A (family with sequence similarity 186 member A)
- TRABD (TraB domain containing)
- ARHGEF16 (Rho guanine nucleotide exchange factor 16)
- SUGCT (succinyl-CoA:glutarate-CoA transferase)
- FBP1 (fructose-bisphosphatase 1)
- SARM1 (sterile alpha and TIR motif containing 1)
- ZNF862 (zinc finger protein 862)
- STARD13 (StAR related lipid transfer domain containing 13)
- SPATA1 (spermatogenesis associated 1)
- TMEM53 (transmembrane protein 53)
- PALMD (palmdelphin)
- ZNF813 (zinc finger protein 813)
- IFIT3 (interferon induced protein with tetratricopeptide repeats 3)
- RHBDF2 (rhomboid 5 homolog 2)
- KDM5C (lysine demethylase 5C)
- ANXA10 (annexin A10)
- SULT1B1 (sulfotransferase family 1B member 1)
- CA9 (carbonic anhydrase 9)
- CYP26B1 (cytochrome P450 family 26 subfamily B member 1)
- CCDC85C (coiled-coil domain containing 85C)
- HHAT (hedgehog acyltransferase)
- ZNF268 (zinc finger protein 268)
- KMT5A (lysine methyltransferase 5A)
- PLEKHF1 (pleckstrin homology and FYVE domain containing 1)
- CLUHP3 (CLUH pseudogene 3)
- GJA9 (gap junction protein alpha 9)
- PRR4 (proline rich 4)
- MFSD6 (major facilitator superfamily domain containing 6)
- PLA2G15 (phospholipase A2 group XV)
- POLR1F (RNA polymerase I subunit F)
- CATSPERZ (catsper channel auxiliary subunit zeta)
- NME3 (NME/NM23 nucleoside diphosphate kinase 3)
- HSD17B14 (hydroxysteroid 17-beta dehydrogenase 14)
- LSM14B (LSM family member 14B)
- ARHGAP24 (Rho GTPase activating protein 24)
- GUCY1A2 (guanylate cyclase 1 soluble subunit alpha 2)
- MTG1 (mitochondrial ribosome associated GTPase 1)
- FBXL7 (F-box and leucine rich repeat protein 7)
- TRIM9 (tripartite motif containing 9)
- OSR2 (odd-skipped related transciption factor 2)
- ADCY6 (adenylate cyclase 6)
- SCUBE3 (signal peptide, CUB domain and EGF like domain containing 3)
- KDM4D (lysine demethylase 4D)
- MED9 (mediator complex subunit 9)
- BMP15 (bone morphogenetic protein 15)
- SIRAL2 (SIR2 antiphage like 2)
- PCOTH (prostate and testis expressed opposite C1QTNF9B and MIPEP)
- ZNF428 (zinc finger protein 428)
- GUSBP3 (GUSB pseudogene 3)
- EGLN3 (egl-9 family hypoxia inducible factor 3)
- RNF126P1 (ring finger protein 126 pseudogene 1)
- FBXO2 (F-box protein 2)
- B3GALT4 (beta-1,3-galactosyltransferase 4)
- LOC100289420
- MLYCD (malonyl-CoA decarboxylase)
- SCN8A (sodium voltage-gated channel alpha subunit 8)
- ARID3A (AT-rich interaction domain 3A)
- IL17RB (interleukin 17 receptor B)
- ERMAP (erythroblast membrane associated protein (Scianna blood group))
- H2AC14 (H2A clustered histone 14)
- SPRYD7 (SPRY domain containing 7)
- LIN7B (lin-7 cell polarity scaffold B)
- CNTLN (centlein)
- MOSPD3 (motile sperm domain containing 3)
- POLR3D (RNA polymerase III subunit D)
- LOC51152
- MARCHF3
- FAT4 (FAT atypical cadherin 4)
- LOC257152
- POMT2 (protein O-mannosyltransferase 2)
- CRMP1 (collapsin response mediator protein 1)
- PIP (prolactin induced protein)
- PAK3 (p21 (RAC1) activated kinase 3)
- ITK (IL2 inducible T cell kinase)
- MXRA8 (matrix remodeling associated 8)
- OCEL1 (occludin/ELL domain containing 1)
- CEP131 (centrosomal protein 131)
- ABHD17B (abhydrolase domain containing 17B, depalmitoylase)
- FBXO46 (F-box protein 46)
- SSTR4 (somatostatin receptor 4)
- SECISBP2 (SECIS binding protein 2)
- SLC25A21 (solute carrier family 25 member 21)
- IFNA17 (interferon alpha 17)
- ZNHIT2 (zinc finger HIT-type containing 2)
- ITGB2 (integrin subunit beta 2)
- ZDHHC11 (zDHHC palmitoyltransferase 11)
- ANG (angiogenin)
- PER3 (period circadian regulator 3)
- SLC25A13 (solute carrier family 25 member 13)
- DLK2 (delta like non-canonical Notch ligand 2)
- AP1B1 (adaptor related protein complex 1 subunit beta 1)
- LOC729991
- PID1 (phosphotyrosine interaction domain containing 1)
- SLAMF7 (SLAM family member 7)
- STARD3 (StAR related lipid transfer domain containing 3)
- PPP2R3B (protein phosphatase 2 regulatory subunit B''beta)
- SLC9A5 (solute carrier family 9 member A5)
- HSPB6 (heat shock protein family B (small) member 6)

Gene set: ginkgolide A-4002
